# Phenylbutyrate

Organism: Homo sapiens
Source: Enrichr library LINCS L1000 Chem Pert Consensus Sigs
Set type: genes differentially expressed after treatment with a drug or compound
Resource: https://maayanlab.cloud/sigcom-lincs/#/Download

Up-regulated or higher (248):
ADGRF5, ADGRG6, ADGRL2, ADIRF, ADRA2A, AGL, AK2, AKR1B10, AKR7A2, ANGPTL2, APEX1, APOH, ARHGAP29, ARHGDIB, ARHGEF40, ARNT2, ASPH, ATG3, BAD, BEX3, BICC1, BTG3, CA2, CALD1, CAMSAP2,
CAST, CCND2, CCNF, CCT2, CD36, CD40, CD44, CD93, CDC42, CDCA3, CDCA4, CDKN1B, CDKN2A, CEACAM7, CFH, CILP, CKB, CLEC3B, CNN3, COBLL1, COL15A1, COL3A1, COL5A2, COL6A1, COL6A2,
COMMD8, COPS4, CPE, CRABP1, CRABP2, CXCL14, CYP26B1, CYP4B1, DDX21, DLK1, DNAJA3, DPYSL3, DYNLT1, DZIP1, EEF1A2, EFHD1, EIF5B, EN1, ENOPH1, EPS8, ERLIN1, EVA1B, FABP5, FAM114A1, FAM13A,
FKBP4, FNDC3A, FOXF1, FRZB, FSCN1, FSTL1, G0S2, GABRE, GAS1, GCG, GDE1, GNAI1, GOLM1, GPC3, GREM1, GSTA1, GSTM3, GTF2E1, HEY1, HMGN5, HOPX, HOXC10, HOXC4, HOXC6, HOXD1,
HSPA8, IDE, IFI44, IFI44L, IFIT1, IFITM3, IFT57, IGFBP2, IGFBP5, IGSF3, IL1RN, ISG15, ISYNA1, ITGB1BP1, ITIH5, JPT1, KCTD12, KIF14, LAMB1, LAMP5, LAP3, LAPTM4B, LGALS1, LGR4, LHFPL6,
LITAF, LMO2, LPAR1, LRRC17, LY6E, LYN, MAB21L1, MAB21L2, MAF, MAFB, MATN2, MCM3, MECOM, METTL3, MFAP4, MGP, MOK, MRPL12, MRTO4, MX1, MX2, MXRA5, NAA16, NAV3, NBEA,
NEFM, NEK3, NID1, NID2, NOLC1, NOTCH2NLA, NR2F2, NREP, NUP85, NVL, NXN, OLFM1, OXA1L, PAPSS2, PARP2, PDE1A, PDGFD, PDGFRL, PEG10, PEG3, PELI1, PFN2, PIEZO2, PIK3C2B, PLAAT3,
PLCE1, PLEKHM1, PLK1, PLS3, PMP22, PNMA8A, POGLUT2, POLR3G, PPARG, PPIF, PPP1R13B, PRKD3, PRMT5, PROM1, PRPF4, PRPH, PRRG1, PRSS12, PTGER3, PTPN13, RAB38, RBPMS, RCAN2, REV1, RFTN1,
RGS5, RIOX2, RPS26, RPS4Y1, RUVBL1, S100A2, SACS, SAP30, SASH1, SDC2, SELENOP, SFRP4, SGCE, SKP2, SLC25A15, SLC75A1, SLCO3A1, SMARCA1, SNCAIP, SNCG, SPARC, SPARCL1, SPINK1, SPINK5, SPON2,
SRM, SST, STK17A, SYNM, TFRC, TGFB2, THBD, TMX4, TNC, TRPS1, TSEN2, TTR, TUBA1A, TXNDC9, UBE2E3, VTCN1, WT1, WWTR1, ZBTB35, ZFHX4, ZFPM2, ZNF512B, ZSCAN18

Down-regulated or lower (244):
AAMDC, ABHD6, ACOT9, ACP5, ACP6, ACTN1, ADAM10, AGR2, AHI1, AKAP12, ALCAM, ALDH1A1, ALDH3A2, ALDH3B2, ALOX5AP, AMACR, AOC1, APOC1, ARPP21, ASNS, ATF3, ATF4, ATP1B3, AZGP1, BAG3,
BCL11B, BCR, BIRC3, BMP7, CACNA1A, CALB1, CANX, CAPG, CASP10, CCL20, CCN2, CD2, CD247, CD38, CD3E, CD52, CDK2AP2, CDKN1A, CHAC1, CHI3L1, CLCN3, CLDN3, CLU, COCH, CPA3,
CSGALNACT1, CSRP1, CST7, CTSB, CXCL3, CYFIP2, DACH1, DDIT3, DDIT4, DNAJB2, DNTT, DSTN, ECM1, EDEM1, EGR1, EIF2AK1, ENC1, ENO2, ENPP4, ENTPD6, EPCAM, ERAP2, ETNPPL, F5, FABP7,
FAM107A, FBP1, FKBP11, FLNB, FSD1, FXYD3, FYB1, GADD45B, GANAB, GDF15, GRIA2, GSTP1, GZMA, HAS2, HEXB, HIVEP2, HMGCS2, HMOX1, HOOK2, HP, HTATIP2, ICAM1, ID4, IDH1, IER2,
IFI30, IGLL1, IL2RG, IL32, IRS2, ISG20, ITGBL1, ITK, JCHAIN, JUNB, KIF5B, KLHL24, KRCC1, KRT7, LBH, LCK, LCN2, LEF1, LGR5, LIF, LILRA2, LTB, LTF, LXN, LZTS3,
MAFF, MAP7, MBOAT7, MCTP1, MED13L, MELK, MLPH, MME, MMP12, MMP7, MPP1, MRPS16, MSMB, MSRB2, MZB1, NDRG1, NEBL, NEDD9, NEK7, NELL2, NFATC3, NKX3-1, NMRK1, NRCAM, NTS,
NUCB1, NUPR1, ORAI3, PADI2, PAK1, PARP8, PBXIP1, PCK2, PCTP, PDE4D, PDE4DIP, PDE8B, PDP1, PDZK1IP1, PGGHG, PHYH, PIP5K1B, PLA2G2A, PLD3, PLEKHB1, PLPP3, POLD4, POU4F1, PPM1H, PPP1R15A,
PRKCH, PSAP, PTBP3, PTGES, QPCT, RAB15, RARRES1, RASGRP1, RCAN1, RELB, RHOB, RNF167, RPS27L, RRAS, RRBP1, S100A8, S100P, SAT1, SCD, SCN3A, SEC14L2, SEL1L3, SELL, SERINC5, SERPINA3,
SLC1A1, SLC38A2, SLC3A2, SLC44A4, SLC7A1, SLC7A5, SLPI, SOD2, SORBS2, SORD, SORT1, SPOCK1, SPOCK2, SPTBN1, SQSTM1, SRC, STK26, STK38L, STXBP2, SYT11, TACSTD2, TARP, TCF7, TCIM, TCTA,
TESC, TGM2, TM9SF3, TMEM106B, TMEM268, TNFAIP3, TPD52L1, TPM4, TRH, TSPAN13, TSPAN31, VDAC1, VEGFA, VPREB1, WIF1, YME1L1, YPEL5, ZBTB38, ZDHHC11
